Organism: Homo sapiens
Source: Enrichr library LINCS L1000 Chem Pert
Set type: genes differentially expressed after treatment with a drug or compound
Resource: https://clue.io/

Up-regulated or higher (102):
FBXL12, DAPK1, MAIP1, CCND1, DNMT3L, EZH1, SNCA, BTF3P11, ERLIN1, DUSP22, HTRA1, CREBL2, MAGI1, ALDH3A1, MAP2K2, EDA, CYP2W1, DCAF10, ITGA7, UBQLN2, PLCE1, THAP11, MAGOHB, DICER1, ASCL1,
DSTNP2, PMM2, ADH5, AGRN, DBH, RRAGA, ALG8, TCERG1, PPFIBP1, STK10, SYNGR3, EPN2, OAT, EPOR, CDH3, GPD2, HSD17B11, HLF, CEP76, CCR3, APOE, CORO1A, ARID5A, CPA4, STXBP2,
RTF2, JUN, CDC40, AKT1, CRTC1, DTX3, C2CD5, ASRGL1, CDHR1, GCFC2, UNC93B1, PPARG, PLS1, FERRY3, ARHGEF3, CDKN2D, CHRNA9, CAPG, ASB4, MTMR7, STIMATE, DYNC2LI1, AAMDC, RALBP1, CCDC86,
HECW1, DECR2, ANP32A, NCR3, MNAT1, PAX4, NBR1, HCRTR2, MEIS3P1, HEY1, IKZF1, ENDOU, MVB12B, C5, CCL25, PRKAG2, ALDH7A1, DRD2, CBLL1, ALG12, PTK2B, ADCY2, CPD, CCDC144A, FOXRED2,
GRID2, AGPAT1

Down-regulated or lower (82):
ACTB ADAM5 ADGRB3 ADGRE3 ALDH18A1 ALPL AMD1 ANO10 ANXA5 AP4S1 APAF1 APOA1 APPBP2 ARHGAP25 ARMC8 ASB1 ATP5MJ ATP6V1D BCAR3 BCLAF1 CCNC CD86 CDC16 CDH18 CDK2
CENPA CES3 CHML CHRNA4 CLTC CNIH1 CNTLN COL5A1 COPE CRK CYP1A1 DEGS1 DKFZP434A062 DNAJC1 DUSP3 DUSP4 EGFR ELMO1 ERG28 FDFT1 FOLH1 FRAT1 FRAT2 GABRG2 GFI1B
GK GML GMNN GPATCH3 GPLD1 GUCY1A2 H2AC8 HES1 HMG20B HROB ITGA2B KIFBP LSR NALF2 NENF OXCT1 PCM1 PIGB PRKACA PRUNE1 PSG6 PTPN21 PTPRC RADX RPL39L
RPN1 SATB1 SLC37A4 STAT5B TFDP1 TIMM17B WASF3

Set: CPC006 A375 24H-BRD-K64642496-40.0
